BRD-K79090631_CGP-60474_HS578T_3_h_0.04_um
Homo sapiens, Harmonizome dataset LINCS L1000 CMAP Signatures of Differentially Expressed Genes for Small Molecules

Set type: small molecule perturbation
Association: gene-small molecule associations by differential expression of gene following small molecule perturbation
Measurement: gene expression by L1000 assay

Increased expression (88):
SERPINF1, GALNT12, AKR1C2, LTBP1, FLRT2, PSMB8, TBC1D9, MXRA5, MACROH2A1, AP3S1, CFB, CST3, CAV2, IL6ST, HPRT1, PRKCI, TMEM45A, GLG1, RTN3, TMEM47, TIMP3, CYBB, OLFM1, CEACAM6, LPL,
ARL6IP5, CXCL14, VSNL1, AKR7A2, LYZ, NMU, MAOA, SULT1C2, BABAM2, LAMP5, FBLN1, COMP, RPL31, LAMB3, NBPF10, COL3A1, DDX17, CCPG1, KRT7, TSPAN8, NEFL, PNMA2, CHGB, ITGAV, 1060P11.3,
SRPX, ITIH5, OLFM4, ANPEP, GSN, H1-2, STEAP1, LYRM1, RTN1, CDH3, TFPI2, ANXA5, ATP6V0E2, DMD, PPT1, PRKAR2B, IFI6, RBKS, DMBT1, COG5, PRKAR1A, FHL1, GALC, NPTN, EIF5A,
ABHD2, IGF2BP3, AKR1C1, MYO1B, CPE, NEFH, ARL3, CP, KRT17, SPARCL1, LGALS3BP, NT5E, C3

Decreased expression (142):
- ADAMTS1 (ADAM metallopeptidase with thrombospondin type 1 motif 1)
- ADM (adrenomedullin)
- ADRB2 (adrenoceptor beta 2)
- AHR (aryl hydrocarbon receptor)
- AMD1 (adenosylmethionine decarboxylase 1)
- ARL4C (ARF like GTPase 4C)
- ATF3 (activating transcription factor 3)
- AZGP1 (alpha-2-glycoprotein 1, zinc-binding)
- BAMBI (BMP and activin membrane bound inhibitor)
- BCL10 (BCL10 immune signaling adaptor)
- BCL6 (BCL6 transcription repressor)
- BCOR (BCL6 corepressor)
- BTG1 (BTG anti-proliferation factor 1)
- CA12 (carbonic anhydrase 12)
- CBR3 (carbonyl reductase 3)
- CCNE2 (cyclin E2)
- CCNF (cyclin F)
- CDC25A (cell division cycle 25A)
- CDCA4 (cell division cycle associated 4)
- CDKN2AIP (CDKN2A interacting protein)
- CEBPB (CCAAT enhancer binding protein beta)
- CHORDC1 (cysteine and histidine rich domain containing 1)
- CITED2 (Cbp/p300 interacting transactivator with ED-rich tail 2)
- CKS2 (CDC28 protein kinase regulatory subunit 2)
- CLP1 (cleavage factor polyribonucleotide kinase subunit 1)
- CRIP1 (cysteine rich protein 1)
- CXADR (CXADR cell adhesion molecule)
- DDIT4 (DNA damage inducible transcript 4)
- DDX3Y (DEAD-box helicase 3 Y-linked)
- DEPP1 (DEPP autophagy regulator 1)
- DNAJA1 (DnaJ heat shock protein family (Hsp40) member A1)
- DNAJB1 (DnaJ heat shock protein family (Hsp40) member B1)
- DNTT (DNA nucleotidylexotransferase)
- DSP (desmoplakin)
- DUSP2 (dual specificity phosphatase 2)
- DUSP6 (dual specificity phosphatase 6)
- EDN1 (endothelin 1)
- EED (embryonic ectoderm development)
- EFNA1 (ephrin A1)
- ETS2 (ETS proto-oncogene 2, transcription factor)
- FASTKD5 (FASTK mitochondrial RNA regulator 5)
- FCGR3B (Fc gamma receptor IIIb)
- FEM1B (fem-1 homolog B)
- FOSL1 (FOS like 1, AP-1 transcription factor subunit)
- FOXG1 (forkhead box G1)
- GADD45A (growth arrest and DNA damage inducible alpha)
- GADD45B (growth arrest and DNA damage inducible beta)
- H2AX (H2A.X variant histone)
- HERPUD1 (homocysteine inducible ER protein with ubiquitin like domain 1)
- HES1 (hes family bHLH transcription factor 1)
- HILPDA (hypoxia inducible lipid droplet associated)
- HMGCR (3-hydroxy-3-methylglutaryl-CoA reductase)
- HMOX1 (heme oxygenase 1)
- ID1 (inhibitor of DNA binding 1)
- ID2 (inhibitor of DNA binding 2)
- IER2 (immediate early response 2)
- IER3 (immediate early response 3)
- IER5 (immediate early response 5)
- INSIG1 (insulin induced gene 1)
- JMJD6 (jumonji domain containing 6, arginine demethylase and lysine hydroxylase)
- JUN (Jun proto-oncogene, AP-1 transcription factor subunit)
- JUNB (JunB proto-oncogene, AP-1 transcription factor subunit)
- KAT6A (lysine acetyltransferase 6A)
- KBTBD2 (kelch repeat and BTB domain containing 2)
- KDM3A (lysine demethylase 3A)
- KDM5D (lysine demethylase 5D)
- KLF10 (KLF transcription factor 10)
- KLF6 (KLF transcription factor 6)
- KLHL21 (kelch like family member 21)
- KLHL9 (kelch like family member 9)
- KLK10 (kallikrein related peptidase 10)
- KRT14 (keratin 14)
- KRT5 (keratin 5)
- KRT6B (keratin 6B)
- LDLR (low density lipoprotein receptor)
- MAD2L1BP (MAD2L1 binding protein)
- MAFB (MAF bZIP transcription factor B)
- MAFF (MAF bZIP transcription factor F)
- MAP7 (microtubule associated protein 7)
- MAT2A (methionine adenosyltransferase 2A)
- MCL1 (MCL1 apoptosis regulator, BCL2 family member)
- MED17 (mediator complex subunit 17)
- MRPL15 (mitochondrial ribosomal protein L15)
- MS4A1 (membrane spanning 4-domains A1)
- MTERF3 (mitochondrial transcription termination factor 3)
- MUC5B (mucin 5B, oligomeric mucus/gel-forming)
- MYB (MYB proto-oncogene, transcription factor)
- MYC (MYC proto-oncogene, bHLH transcription factor)
- NCK1 (NCK adaptor protein 1)
- NFIL3 (nuclear factor, interleukin 3 regulated)
- NFKBIA (NFKB inhibitor alpha)
- NKX3-1 (NK3 homeobox 1)
- NOP56 (NOP56 ribonucleoprotein)
- NXT1 (nuclear transport factor 2 like export factor 1)
- PFKFB3 (6-phosphofructo-2-kinase/fructose-2,6-biphosphatase 3)
- PHLDA2 (pleckstrin homology like domain family A member 2)
- PLK2 (polo like kinase 2)
- PODXL (podocalyxin like)
- POLR1C (RNA polymerase I and III subunit C)
- PPIF (peptidylprolyl isomerase F)
- PROM1 (prominin 1)
- PUF60 (poly(U) binding splicing factor 60)
- RAB2A (RAB2A, member RAS oncogene family)
- RBM15 (RNA binding motif protein 15)
- RHOB (ras homolog family member B)
- RPP38 (ribonuclease P/MRP subunit p38)
- RRS1 (regulator of ribosome synthesis 1)
- RSRC2 (arginine and serine rich coiled-coil 2)
- SAP30 (Sin3A associated protein 30)
- SCGB2A1 (secretoglobin family 2A member 1)
- SELL (selectin L)
- SERTAD2 (SERTA domain containing 2)
- SGK1 (serum/glucocorticoid regulated kinase 1)
- SIAH2 (siah E3 ubiquitin protein ligase 2)
- SIK1 (salt inducible kinase 1)
- SINHCAF (SIN3-HDAC complex associated factor)
- SLC19A2 (solute carrier family 19 member 2)
- SLC20A1 (solute carrier family 20 member 1)
- SLC38A2 (solute carrier family 38 member 2)
- SLC5A3 (solute carrier family 5 member 3)
- SLPI (secretory leukocyte peptidase inhibitor)
- SNAI2 (snail family transcriptional repressor 2)
- SNRPE (small nuclear ribonucleoprotein polypeptide E)
- SOCS6 (suppressor of cytokine signaling 6)
- SOX4 (SRY-box transcription factor 4)
- TBCC (tubulin folding cofactor C)
- TBX3 (T-box transcription factor 3)
- TFAP2C (transcription factor AP-2 gamma)
- TGFBR3 (transforming growth factor beta receptor 3)
- TGIF1 (TGFB induced factor homeobox 1)
- TIPARP (TCDD inducible poly(ADP-ribose) polymerase)
- TLR4 (toll like receptor 4)
- TMEM70 (transmembrane protein 70)
- TNFRSF21 (TNF receptor superfamily member 21)
- TSC22D2 (TSC22 domain family member 2)
- TXN (thioredoxin)
- VEGFA (vascular endothelial growth factor A)
- WEE1 (WEE1 G2 checkpoint kinase)
- XBP1 (X-box binding protein 1)
- ZFP36 (ZFP36 zinc finger CCCH-type)
- ZFP36L2 (ZFP36 like 2 zinc finger CCCH-type)
- ZNF217 (zinc finger protein 217)
